# Expression In Cerebrum Of 22 Wk R6/1 HD Mice GSE3621

Organism: Homo sapiens
Source: Enrichr library HDSigDB Human 2021
Set type: gene signatures collected for Huntington's disease research
Resource: https://www.hdinhd.org/

Genes (781):
ABCA1 ABI3BP ACOT1 ACOT2 ACTN1 ACTN2 ACTR1B ACVR1C ACY3 ADAMTS3 ADARB2 ADCY5 ADCY9 ADGRB1 ADGRB2 ADORA2A ADRA1B ADRB1 AGT AJAP1 AK5 AKAP5 AKR1C1 AKR1C2 AKR1C3
AKR1C4 ALDOC AMN ANAPC1 ANGPT1 ANKRD33B ANKRD63 ANO3 APOD ARC ARF3 ARG2 ARHGAP25 ARHGAP33 ARHGEF17 ARMC8 ARMCX5 ARPP19 ARPP21 ASL ATAD2B ATF5 ATP10D ATP1A2 ATP2B1
ATP2B2 AVP AVPI1 B2M B3GALT2 B3GNT2 BAALC BAIAP2 BAZ1A BAZ2B BBLN BCL11B BDNF BEX1 BEX2 BEX4 BHLHE40 BMP5 BMPER BNIP2 BNIP5 BRCA1 BUB1B-PAK6 C1QL2 CA11
CA12 CA2 CACNA1H CACNA2D3 CACNB1 CACNB3 CACNG3 CADM3 CAMK1G CAMK2A CAMK2D CAMK2N1 CAMKK2 CAMKV CAPN10 CAPRIN2 CARTPT CAST CATSPERZ CBLN2 CBLN4 CBR3 CBX4 CCDC82 CCK
CCKBR CCL25 CCN2 CCN4 CCNI CD2AP CD34 CD70 CD82 CDC23 CDKN1A CENPW CFAP300 CHDH CHN1 CHRDL1 CHRM1 CHRM3 CHST1 CHST11 CIDEA CIRBP CIT CKS1B CKS2
CLEC14A CNTN6 COL25A1 COL5A1 COL6A1 COL9A3 COX6A2 CP CPLX2 CPLX3 CPNE4 CPNE5 CPNE7 CPNE9 CRACDL CRH CRHBP CTBP2 CTH CTXN1 CUX2 CX3CL1 CYP11A1 CYP46A1 CYP51A1
DAAM1 DAGLA DAPK1 DCLK1 DCLK3 DDIT4L DDN DDR2 DDX46 DGKZ DIO2 DKK3 DLG4 DLGAP3 DLK2 DLX6-AS1 DMKN DMP1 DNAJB5 DNAJC21 DOC2A DOC2B DPF1 DPY19L1 DRD1
DRD2 DSP DUSP1 DUSP14 DUSP16 DUSP6 DUSP7 DYNLL1 EBF1 ECE2 ECEL1 EFHD2 EGR1 EGR2 EGR3 EGR4 EHD1 EIF2S2 ELAPOR1 ELFN1 ELMO1 ENC1 EPOP ERC2 ERMARD
ETFBKMT ETNPPL EXTL1 FAHD2A FAHD2B FAIM2 FAM131A FAM13A FAM163A FAM163B FAM177A1 FAM20C FAM43A FAM81A FAT3 FBL FBXO44 FBXW7 FEZF2 FGF11 FGFR3 FHDC1 FJX1 FMC1 FMC1-LUC7L2
FMOD FOSB FOSL2 FOXP1 FOXP2 FRZB FST GAD1 GADD45GIP1 GALNT9 GALNTL6 GAREM1 GBP1 GBP2 GBP3 GBP4 GBP7 GCNT2 GFOD1 GFRA2 GGACT GJC2 GLT8D2 GLUL GNG11
GNG7 GP1BB GPR6 GPR62 GPR83 GPR88 GRIA3 GRM2 GRM3 GSG1L GUCY1A1 GUF1 H1-2 H2AC4 H2AC8 H3-3A H3-5 HAPLN1 HERC6 HFE HIF1A HLF HM13 HMGN5 HNRNPR
HOMER1 HOMER2 HPCA HPGD HRH3 HRK HS3ST2 HS3ST4 HSPA1A HSPA1B HTR1A HTR4 IDO1 IER5 IER5L IFI27 IFI27L1 IFI27L2 IFI35 IFIH1 IFIT1 IFIT1B IFIT3 IFITM1 IFITM2
IFITM3 IGF1 IGF2 IGFBP2 IGFBP4 IGFBP5 IGHM IL1RAP IL33 INF2 INKA2 INPP4A INSL5 IQGAP2 ITIH3 ITPKA JCAD JPH4 JUNB KALRN KANK2 KCNAB3 KCNB1 KCNC2 KCNE5
KCNG1 KCNH3 KCNH5 KCNIP2 KCNJ10 KCNJ9 KCNK13 KCNMA1 KCNN1 KCNQ5 KCNS2 KCNV1 KCTD1 KCTD16 KHDRBS3 KIAA1217 KIF17 KLC1 KLF10 KLHL40 LAMA1 LAMP5 LCMT2 LCORL LDB2
LDHD LEMD1 LGALS2 LGALS3BP LGI2 LHFPL2 LHX2 LHX6 LIMD2 LIN7B LINC01089 LINGO1 LIX1 LMO4 LPL LPP LRATD1 LRRC75A LRRTM1 LRRTM4 LRTM2 LYNX1 LYNX1-SLURP2 LYPD1 LYPD6
LZTS3 MAB21L1 MACROD1 MAL MAPK4 MARCKS MAST3 MATN2 MBTPS2 MEI1 MEIS1 MGLL MINDY1 MIX23 MKLN1 MMP17 MNDA MRI1 MSN MTCH2 MYCBP2 MYH6 MYH7 MYL4 MYO1B
MYO3B MYO5B MYRIP MYT1 MYT1L NAB2 NAV2 NCOR1 NCS1 NECAB2 NECAB3 NELL1 NELL2 NEMP2 NET1 NETO1 NEU2 NEURL1B NEUROD6 NEXN NFE2L3 NFIA NFXL1 NFYA NGEF
NIN NLK NMI NOS1AP NOXRED1 NPAS1 NPAS2 NPAS4 NPAT NPNT NPTX2 NPTXR NPY NPY1R NPY2R NR2E1 NR4A1 NR4A2 NR4A3 NRGN NRN1 NRSN1 NSD1 NTF3 NTSR2
NUP98 NVL NWD2 OASL2P OCIAD2 OLFM1 ONECUT2 OPRK1 OPTN OSBPL3 OTOF OTUD7B OVGP1 OXT OXTR P4HA1 PAK6 PAMR1 PARD6G PARP12 PARVA PAX6 PCDH8 PCDHB3 PCP4
PCP4L1 PCSK2 PDE10A PDE1B PDE1C PDE2A PDE7B PDGFD PDP1 PDYN PDZD2 PDZPH1P PENK PER1 PEX5L PGPEP1 PHACTR1 PIP5KL1 PITPNC1 PITPNM2 PITPNM3 PKIB PKP2 PLA2G4A PLCB1
PLEKHG1 PLEKHG4 PLK2 PLK5 PLXND1 PMCH PMCHL1 PMCHL2 PMEPA1 POLG2 POLR2A POP4 POU3F1 PPOX PPP1R1A PPP1R1B PPP1R3E PPP2R5C PRADC1 PRDM2 PRICKLE1 PRKCB PRKCD PRKG2 PRMT8
PRR35 PRRG1 PRSS23 PRXL2C PSD PSME1 PSTPIP2 PTGES3L PTGS2 PTH2R PTHLH PTK2B PTPN5 PXN PYHIN1 QRFPR QSOX1 R3HDM1 RAB40A RAB40AL RAB40B RAMP3 RANBP17 RAPGEF5 RARB
RASD1 RASD2 RASGEF1A RASGEF1B RASGRF1 RASGRF2 RASGRP1 RASGRP2 RASL10A RASL11B RASSF3 RBBP6 RBIS RCOR3 RDX RERG RET RFC3 RGCC RGS11 RGS12 RGS13 RGS14 RGS16 RGS2
RGS20 RGS4 RGS7BP RGS9 RHBDL3 RHOBTB2 RHOJ RILPL1 RIMBP2 RIN1 RIPOR2 RNF39 RNPEP RORB RPH3A RPRD1A RPS20 RSKR RSPH3 RSPO1 RSPO2 RTN4R RTN4RL2 RTP4 RWDD3
RXRG RYR1 S100B SAP30 SCAPER SCN4B SCO2 SDF2L1 SDK2 SDR39U1 SEC14L1 SELENOM SEMA3C SEMA4A SEMA7A SEPTIN5 SERPINA9 SERPINB1 SERPINB8 SERPING1 SERTAD1 SETD3 SFMBT2 SGMS2 SH2D5
SH3RF2 SHISA7 SHMT2 SHOX2 SIN3B SIPA1L1 SKAP2 SKOR1 SLC10A4 SLC17A7 SLC18A2 SLC1A2 SLC24A2 SLC24A4 SLC26A8 SLC30A3 SLC35D3 SLC6A11 SLC6A15 SLC6A3 SLC7A3 SLC8A2 SMC4 SMG1 SMOC2
SMPD3 SNX12 SNX6 SOCS2 SORCS3 SOX11 SPA17 SPAG5 SPATA2L SPINK8 SPRED1 SRD5A3 SRF SRP9 SRSF6 SRSF7 SSBP4 SST SSTR2 SSTR4 ST18 STAC2 STARD8 STAT1 STIM2
STK26 STK3 STK32C STX1A STXBP6 SUMF2 SUSD2 SYNDIG1L SYNE1 SYNPO SYNPO2 SYT17 SYT6 SYT7 TAC1 TAC3 TACR3 TAFA1 TAFA2 TAMALIN TBC1D30 TCERG1 TCF7L2 TESC TGFBR3
TH THOC2 TIAM2 TIPIN TMC7 TMEM121B TMEM132C TMEM132D TMEM158 TMEM191B TMEM191C TMEM238 TMEM40 TMEM44 TMPO TNFRSF25 TNNC1 TNNT1 TNNT2 TRIB1 TRIM25 TRIM59 TRIM9 TRMT2B TRNAU1AP
TRPC6 TRUB2 TSPAN4 TSPO TTC14 TTC9B TTYH1 TXLNG TXNDC9 TYRO3 UNCX USP18 USP41P VIM VIP VIPR1 VSTM2B VSTM2L VWA1 VXN WAPL WFS1 WIPF3 WNT4 WNT9A
WWC1 XKR6 XPA XPO4 XRN2 YPEL2 YY2 ZDHHC22 ZFP28 ZFPM1 ZFPM2 ZG16 ZIC3 ZIC5 ZMAT4 ZMYM3 ZMYND8 ZNF107 ZNF208 ZNF250 ZNF365 ZNF367 ZNF493 ZNF521 ZNF600
ZNF655 ZNF729 ZNF804A ZNF880 ZNF91 ZNF99

Study: GSE3621
